Hydrastinine
Homo sapiens, Enrichr library LINCS L1000 Chem Pert Consensus Sigs

Set type: genes differentially expressed after treatment with a drug or compound
Resource: https://maayanlab.cloud/sigcom-lincs/#/Download

Up-regulated or higher (246):
HMG20B LSM8 MRPL3 MYL9 MYRF CLTB SCD5 NNMT SGK1 SAMHD1 KLF2 NPY ZFP36L2 HNRNPAB PNN PPP1R13B P3H2 KLK10 SRSF7 TM4SF1 PERP MFSD12 PLSCR3 CD36 P2RX5
CPB1 RABEP2 PHF10 PTTG1 AREG RRM2 RGS13 MZT2A S100A10 PNISR LYZ KLK6 CNDP2 BMP7 G0S2 ANXA1 TGIF2 SPON2 FIS1 DUOX2 NRP1 THBS2 GSTA1 PDZK1IP1 STEAP1B
MTERF3 HNRNPH3 ARPC1B DGKZ MAP7 HAT1 RIDA CSRP1 NDFIP1 ADD3 PRDX3 AHNAK MSL1 KRT14 RNF128 PAN2 MRPL33 SP140L GUCY1A1 SPRR3 CLIC4 SLC1A1 CMPK1 NUSAP1 TPD52L1
LRP2 CITED2 CBFB RGS2 CA2 TFPI2 LXN WTAP PODXL CHMP4A MED24 ESYT1 EIF5 ATF5 PLEK2 TM4SF4 TFF1 E2F2 FBXO21 COTL1 DNAJB1 MRPL16 CDC25B TSPYL1 FCN3
ALDH8A1 SLC4A4 ATP6V1D STS GOLGA8H CTPS1 GZMM TFF2 TACSTD2 NPAS2 INSIG1 MYB SERPINE2 SRM STMN4 IFI16 GALNT3 TAC1 ANO1 CRYBG1 RRS1 ALDOB LSM5 MT1F UGT2B28
PSMC3IP WASF1 HACD2 CCNB1 PPP1R16B GLIPR1 ZHX2 SOX11 DCK HNRNPR MRPS2 SPSB3 PASK TPK1 TGFBR2 HOXC6 S100A8 VTI1B PPP1R1A DUT PIEZO1 KCNJ16 ERBB2 PLEKHJ1 ZWINT
AP1S1 SYNE2 CSAD UBE2A FAM111A TAF15 ATR TCN1 IGFBP6 PDZK1 TASOR NME3 NDUFAF1 EFEMP1 HNRNPA2B1 PDIA3 LEPR DBI MUC5AC GOLGA8A VNN1 COL9A3 DMTF1 CDCA3 VTCN1
CD200 CRP KIAA0753 FEN1 UAP1 CXCL8 CYBA RGS4 ALCAM EPHB6 LDHB MTHFD1 MET PLAAT3 KRT8 GOLT1B MCUB MDFIC ZNF185 ANXA3 SLC35A3 CAMK2N1 CDH16 CNOT4 PLK2
COBLL1 C7 PPIF SPDL1 TOR1A RPL36AL EXT1 MXRA5 ID1 EIF3J MYOF NOTCH2 S100A11 SRRM2 ACACB MYH10 JCAD GSTK1 ZMPSTE24 NRGN KRT13 LSM6 MYBL1 LAMP5 SLC6A8
PPBP CASP9 ADGRG6 DDX17 CD40 CRHBP VCAN HMGB2 CD58 PITPNC1 MAP3K5 ANXA10 VDAC1 BST2 GRB14 GPX1 PLSCR4 NDUFA5 SAXO6 HMGN3 POLE2

Down-regulated or lower (247):
A2M, ABCA1, ABCG1, ABL1, ACKR3, ACTA1, ADAM9, ADAMTS5, ADORA3, AGR2, AHCYL2, AHNAK2, AKR1B1, AKR1B10, AKR1C1, AKR1C2, AKR1C3, AMPD3, ANGPTL2, ANK2, ANKRD10, ANO10, AP2A2, APOD, AQP3,
AQP8, ARG1, ARRB2, ASS1, ATF3, ATF4, ATP2A2, ATP6V1G1, BAG2, BCAT1, BCHE, BMPR1A, C1QL1, C1QTNF3, CADM1, CAPN6, CASP2, CBS, CCL20, CCL4, CCL8, CCNB1IP1, CD99, CDC42EP4, CDH1,
CEACAM1, CEBPG, CHODL, CKB, CKM, CLCA1, CLDN3, CLU, CNN3, COCH, COL21A1, COL4A5, CP, CPM, CST7, CTH, CTNND1, CTSH, CXCL13, CXCL14, DDIT4, DDX3Y, DES, DHRS2, DIO2,
DIXDC1, DLK1, DNAJB6, DNAJB9, DNAJC12, DRAM1, EDNRA, EGLN3, EIF1AY, ELOVL4, EMP1, ENAH, ENTPD1, EPHX1, EXPH5, FABP1, FABP7, FADS2, FAR2, FCGBP, FGG, FOXN3, FXYD3, FXYD6, G6PD,
GAS2, GNAI1, GOLIM4, GPM6B, HBP1, HEPH, HERPUD1, HIC2, HMOX1, HPSE, HSDL2, HSPA13, HSPA4L, IDO1, IFI27, IFI44L, IFITM1, IGF2BP3, IGFBP2, IGFBP5, IKZF1, INAVA, ISLR, KCNJ2, KDM5D,
KLHL41, LAPTM4B, LGALS3BP, LIMK2, LITAF, LOX, LPAR1, LRP12, LRP4, MAFG, MB, ME1, MMP19, MMP9, MOSPD1, MPHOSPH8, MS4A12, MUC4, MXI1, MYBPC1, MYL1, NFAT5, NFATC3, NLRP2, NRBF2,
NT5E, NUPR1, OLFML3, ORM1, OSBPL2, OSR2, P2RY13, PADI2, PCCA, PCSK6, PDE4D, PDGFC, PELI2, PER2, PER3, PGC, PHGDH, PID1, PIK3CA, PIR, PKM, PLCE1, PLD3, PLEKHB1, PLPP1,
PLPP3, POLR2I, POPDC3, PRSS12, PRUNE2, PSAT1, PSMD10, PTK7, PTN, RAMP1, RBPJ, RBPMS, RCAN2, RGS16, RNASE1, RNF167, RPS4Y1, RTN2, RUBCNL, S100A14, S100P, SATB2, SCD, SCGB1A1, SCUBE2,
SDC3, SELENBP1, SELENOP, SEMA4C, SERPINF1, SFTPB, SH3BGR, SLC24A3, SLC26A3, SLC7A11, SPARC, SPARCL1, SPP1, SRD5A1, STC2, STK24, STK26, SYNM, TCEAL9, TCIM, TENT5A, TFE3, TGFBI, TIMP3, TLR4,
TMEM41B, TNFSF10, TNNC2, TNNT1, TRIB3, TSPAN4, TSPAN7, TSPYL5, TTN, TUBB2B, TUFT1, UBL3, UBXN7, UCHL1, UGDH, USP18, VAV3, VEGFA, ZG16, ZMAT3, ZNF124, ZNF91
